Organism: Homo sapiens
Source: Harmonizome dataset Tahoe Therapeutics Tahoe 100M Perturbation Atlas
Set type: drug perturbation
Association: gene-drug perturbation associations by differential expression of gene following drug perturbation
Measurement: gene expression by RNA-seq

Increased expression (100):
MYH9, DCBLD2, IFI6, ASPH, CD44, NAMPT, B2M, STAT1, WWTR1, ZNF292, SPARC, FLNB, ANGPTL4, FAM20C, HIF1A, PTK2, PSD3, HNRNPA2B1, KLF7, EIF2AK2, IGFN1, LDHA, ENO1, APCDD1L, NDRG1,
CTNNB1, STC1, COL7A1, PALM2AKAP2, SPTBN1, YEATS2, TPM3, AFDN, HLA-B, HLA-A, KMT2E, ZNF148, SPRED1, RPL23, ATP13A3, MMP14, CEMIP, MAP4K4, AKAP12, PGK1, HIVEP3, RTN4, SET, PHC2, ANLN,
NCKAP1, HNRNPU, RPS12, NAV2, SMAD3, LRRFIP1, RPL35A, LPP, IFI44, TFPI2, JARID2, PLEKHA4, ATP2B1, FAT1, PLOD2, UBR5, YME1L1, DNAJC5, SFPQ, SIPA1L1, UBE3A, HNRNPA1, RPS17, PTPRF, WAC,
OGT, GYS1, PAG1, HIPK2, SMOX, RPL26, DNAAF9, MTSS1, SLC6A6, HMGA2, RASA3, SMURF1, IFI44L, SETBP1, SVIL, HNRNPH1, DST, SRRM2, DDX60L, KLF6, MNAT1, EEF1A1, PTBP2, PDIA6, CDC73

Decreased expression (100):
- GAPDH (glyceraldehyde-3-phosphate dehydrogenase)
- VIM (vimentin)
- FN1 (fibronectin 1)
- COL1A1 (collagen type I alpha 1 chain)
- MT2A (metallothionein 2A)
- COL1A2 (collagen type I alpha 2 chain)
- HSP90B1 (heat shock protein 90 beta family member 1)
- HSPA5 (heat shock protein family A (Hsp70) member 5)
- PKM (pyruvate kinase M1/2)
- CDH13 (cadherin 13)
- TPM4 (tropomyosin 4)
- POTEF (POTE ankyrin domain family member F)
- RAB7A (RAB7A, member RAS oncogene family)
- SCD (stearoyl-CoA desaturase)
- IER3 (immediate early response 3)
- COL6A1 (collagen type VI alpha 1 chain)
- MAGI2 (membrane associated guanylate kinase, WW and PDZ domain containing 2)
- MMP12 (matrix metallopeptidase 12)
- P4HA2 (prolyl 4-hydroxylase subunit alpha 2)
- HDLBP (high density lipoprotein binding protein)
- NAV1 (neuron navigator 1)
- FTL (ferritin light chain)
- ARL4C (ARF like GTPase 4C)
- GFPT1 (glutamine--fructose-6-phosphate transaminase 1)
- HERC4 (HECT and RLD domain containing E3 ubiquitin protein ligase 4)
- TMEM158 (transmembrane protein 158)
- VCAN (versican)
- PTMA (prothymosin alpha)
- IGFBP5 (insulin like growth factor binding protein 5)
- RBMS3 (RNA binding motif single stranded interacting protein 3)
- RPL28 (ribosomal protein L28)
- TENT5A (terminal nucleotidyltransferase 5A)
- SEMA5A (semaphorin 5A)
- ZSWIM6 (zinc finger SWIM-type containing 6)
- SLIT2 (slit guidance ligand 2)
- MARCKS (myristoylated alanine rich protein kinase C substrate)
- BHLHE40 (basic helix-loop-helix family member e40)
- ABL2 (ABL proto-oncogene 2, non-receptor tyrosine kinase)
- LMAN1 (lectin, mannose binding 1)
- ZBTB20 (zinc finger and BTB domain containing 20)
- SERF2 (small EDRK-rich factor 2)
- SEC31A (SEC31 homolog A, COPII component)
- TPM1 (tropomyosin 1)
- PDIA3 (protein disulfide isomerase family A member 3)
- PPIB (peptidylprolyl isomerase B)
- FHIT (fragile histidine triad diadenosine triphosphatase)
- TIMP2 (TIMP metallopeptidase inhibitor 2)
- ITGA1 (integrin subunit alpha 1)
- GNAS (GNAS complex locus)
- P4HB (prolyl 4-hydroxylase subunit beta)
- LPCAT2 (lysophosphatidylcholine acyltransferase 2)
- SHISA5 (shisa family member 5)
- TTC3 (tetratricopeptide repeat domain 3)
- AGO3 (argonaute RISC catalytic component 3)
- SLC24A3 (solute carrier family 24 member 3)
- LGALS1 (galectin 1)
- BTG1 (BTG anti-proliferation factor 1)
- RPLP2 (ribosomal protein lateral stalk subunit P2)
- WASF2 (WASP family member 2)
- DENND4A (DENN domain containing 4A)
- EIF1 (eukaryotic translation initiation factor 1)
- COLEC10 (collectin subfamily member 10)
- LOX (lysyl oxidase)
- CHCHD2 (coiled-coil-helix-coiled-coil-helix domain containing 2)
- HILPDA (hypoxia inducible lipid droplet associated)
- SRP54 (signal recognition particle 54)
- PARP14 (poly(ADP-ribose) polymerase family member 14)
- PNRC1 (proline rich nuclear receptor coactivator 1)
- ZBTB38 (zinc finger and BTB domain containing 38)
- CALD1 (caldesmon 1)
- NREP (neuronal regeneration related protein)
- PDLIM5 (PDZ and LIM domain 5)
- PAPSS2 (3'-phosphoadenosine 5'-phosphosulfate synthase 2)
- IKBIP (IKBKB interacting protein)
- TMEM263 (transmembrane protein 263)
- THY1 (Thy-1 cell surface antigen)
- TAPBP (TAP binding protein)
- KCNMB3 (potassium calcium-activated channel subfamily M regulatory beta subunit 3)
- FOSB (FosB proto-oncogene, AP-1 transcription factor subunit)
- ADM (adrenomedullin)
- CA12 (carbonic anhydrase 12)
- VDAC1 (voltage dependent anion channel 1)
- INTS6 (integrator complex subunit 6)
- FBXL7 (F-box and leucine rich repeat protein 7)
- KDM5B (lysine demethylase 5B)
- FBN1 (fibrillin 1)
- COL6A2 (collagen type VI alpha 2 chain)
- NABP1 (nucleic acid binding protein 1)
- RRBP1 (ribosome binding protein 1)
- ACTG1 (actin gamma 1)
- SNX14 (sorting nexin 14)
- SEPTIN2 (septin 2)
- SLC38A2 (solute carrier family 38 member 2)
- CALU (calumenin)
- TGFB1 (transforming growth factor beta 1)
- MTDH (metadherin)
- FLOT1 (flotillin 1)
- TNS3 (tensin 3)
- HIP1 (huntingtin interacting protein 1)
- SERP1 (stress associated endoplasmic reticulum protein 1)

Set: Chlorhexidine (diacetate)_RPMI-7951
Chlorhexidine (diacetate) perturbation in RPMI-7951 cell line (Tahoe Therapeutics)
